IKBKB CPC013 A375 6H:BRD-K28120222-001-05-0:10
Homo sapiens, KEA3, L1000FWD kinase drug targets library

Content: genes that change under drugs that target the kinase (L1000)

Genes (457):
ABCA8, ABCD3, ABCG1, ACACB, ACP6, ADAM12, ADAM9, ADGRF5, ADGRL4, ADH1B, ADIPOQ, ADM, AGRN, AGTR1, AKAP12, AKR1B10, AKR1C3, ALDH1A1, ALDH2, AMIGO2, ANKRD10, ANO1, ANP32A, AP2B1, APOD,
AREG, ARHGAP29, ARID4B, ARMCX2, ASPH, ATF3, ATF5, ATP10B, ATP1A1, AURKAIP1, BAG3, BASP1, BEX3, BHLHE41, BICC1, BLNK, BMP4, BST2, BTBD3, C7, CALB1, CALML5, CAMK2N1, CANT1, CAST,
CAV1, CAV2, CBX1, CCDC85B, CCN2, CCN3, CCNA1, CCNA2, CCND1, CCR2, CD24, CD4, CD44, CD52, CD99, CDC42EP3, CDH6, CDKN1A, CDKN3, CEACAM5, CEACAM6, CELF2, CEMIP, CHEK2, CHI3L1,
CHI3L2, CHMP1B, CHRDL1, CILP, CIRBP, CITED2, CLC, CLEC3B, CLGN, CLIC5, CNPY3, COL4A5, COL5A2, COPS7A, CPE, CRCT1, CREM, CRIP2, CRNN, CSGALNACT1, CST3, CSTB, CTSG, CTSK, CTSL,
CX3CR1, CXCL1, CXCL14, CXCL8, CYB5A, CYP1B1, CYP4B1, DBI, DCLK1, DDIT4, DDX17, DEGS1, DENND1B, DHRS2, DIPK1A, DKK3, DLK1, DLX2, DNAJB1, DNALI1, DSG3, DST, DUSP4, DYNLL1, ECM1,
EEF1A2, EFNB2, EGFR, EHF, EIF5A, EML3, ENO1, ENOPH1, EPB41L3, ERAP2, EREG, ETS1, ETV5, EXOSC4, F2RL1, FABP4, FADS2, FAM107A, FARSA, FBL, FGF13, FGG, FHL1, FKBP1B, FRZB,
FUCA1, G0S2, GADD45B, GALNT2, GFRA1, GLO1, GNAS, GNLY, GPATCH8, GPC3, GPRC5B, GPX3, GSN, GTF2H4, GZMB, H1-0, H1-2, HBB, HES1, HLA-B, HLA-DQA1, HMGCS1, HMOX1, HOXA5, HP,
HPCAL1, HSPA1A, HSPA6, HSPB8, HSPH1, ID2, IER2, IER3, IFI27, IFIT1, IFITM1, IGF1R, IGFBP3, IGFBP5, IGFBP6, IGFBP7, IGKV4-1, IKBKE, IKZF1, IL1A, IL2RB, IMPDH2, INHBA, INSIG1, IQGAP2,
IRF8, IRS1, ISG15, ITGAE, ITGB7, JAG1, JUN, KCTD5, KDM3A, KLF4, KLF9, KRCC1, KRT1, KRT13, KRT16, KRT18, KRT6A, KRT6B, KRT7, KYNU, LAPTM4B, LCK, LCN2, LDB2, LEF1,
LGALS3, LGALS3BP, LHFPL2, LMO2, LPAR6, LRP4, LRRC15, LRRC17, LTB, LTF, LXN, LY6D, LY96, LYPD3, LYZ, MAFB, MAOA, MAP1LC3B, MAT2A, MBP, MCAM, MCOLN1, MDFIC, ME1, ME3,
MECOM, MED13, MEIS1, MGLL, MGP, MINK1, MME, MMP1, MMP11, MMP12, MMP3, MMP7, MOXD1, MRPL20, MS4A6A, MSMO1, MSX1, MT1E, MT1F, MT1X, MUC5B, MXRA5, MYH11, MYO6, N4BP2L1,
NAA16, NAGK, NCOA3, NES, NFIB, NPC1, NPEPL1, NPEPPS, NPIPA1, NPM3, NPY, NR2F1, NR2F2, NTRK2, NTS, NUDT9, NUP58, NUPR1, OBSL1, ODC1, OGA, PBK, PBX3, PCK1, PDAP1,
PDE1A, PDE9A, PDGFD, PDLIM3, PDZK1, PDZK1IP1, PEA15, PECAM1, PEG10, PFN2, PGGHG, PI3, PKD1P1, PKP1, PLCB1, PLCB3, PLEC, PLEKHA5, PLK2, PLN, PLPP2, PPARG, PRF1, PRKCA, PRKCZ,
PRMT1, PRR7, PRSS23, PSMB8, PSPH, PTN, RABEP2, RARRES2, RBM39, RCAN2, RCBTB2, RELN, RGS1, RGS4, RGS5, RHCG, RHOB, RHOBTB3, RIN2, RNASE1, RRP8, RTN1, RUBCNL, RUVBL1, S100A7,
S100A8, S100A9, S100P, SAP18, SATB2, SCD, SCGB2A1, SCN3A, SDC4, SELENBP1, SEMA3A, SERPINB3, SERPINB4, SFN, SGCE, SH3YL1, SLC16A3, SLC26A2, SLC2A3, SLC5A6, SLC6A14, SLC7A11, SMAD3, SNX11, SOBP,
SOCS2, SOCS5, SORL1, SPARC, SPARCL1, SPINK1, SPINK2, SPINK5, SPR, SPRED2, SPRR1A, SPRR1B, SPRR2B, SPRR3, SPRY1, SPRY2, SPTBN1, SRC, SRI, SRM, SRP72, SRSF11, SRSF7, SSR3, STC2,
STEAP1, STK39, STX3, TACC1, TACSTD2, TARBP1, TCEAL9, TCF4, TCF7L2, TF, TFAP2B, TGFB1I1, TGFBR2, THBS1, TIMM9, TLCD3A, TLE1, TLR4, TM4SF1, TMBIM6, TMEFF1, TMEM135, TMEM158, TMEM255A, TMEM45A,
TNS3, TPD52L1, TPM2, TPP1, TPPP3, TRIB2, TRIL, TSPAN13, TSPAN7, TSPAN8, TSPYL5, TUT7, TXNIP, TXNL4B, TXNRD1, UBE2G1, UBE2S, UFM1, UPP1, USP10, VARS1, VGLL4, VTCN1, VWF, WDTC1,
WNK1, WSB1, YPEL5, ZFP36, ZFP36L1, ZNF22, ZNF274
